Experiment: linc1425 experiment 106
Species: Mus musculus
Database: LncRNA2Target, expression changes after lncRNA knockdown or overexpression

Genes that go up (1498):
Syn2, Zkscan8, Or7g16, Rtl8c, Speer4f1, Sult1c2, 1700016B15Rik, Pramel39-ps, Pcdh8, Gpr155, Tatdn3, 1500010C09Rik, Fezf1, 2600006K01Rik, Kcnt1, Lrrn1, Tmem217, Pcdha4, Mindy4, Zbed3, Sostdc1, Cyp2c55, Ccer1, Fbp2, Srpx2,
Capza3, Borcs5, Ccdc54, Krt34, Spo11, Tdpoz9, Pign, 5830453K13Rik, Ddx19b, Entr1, Il25, Cmbl, Slc9a6, Fndc9, Cox16, Mep1b, Rgs18, Edil3, Stap1, Acp3, Sh3gl2, Gm2824, Cacna1c, Or13c7c, Pdcd1,
Or6c202, Myo9a, Cdhr4, Or4c103, Kcnk3, Traf3ip3, Ythdf2, Or52z12, Egfbp2, Krtap6-7, Pigm, 4930513O06Rik, Or4p23, Or8b4, Krtap8-1, Mta2, A930010G16Rik, N4bp2l1, Orai2, Gbp4, Ugt2b34, Mgam, Tmem185b, Cxcl1, Cntn6,
Fbxo46, Lcn2, Gm4151, Glyat, Lilrb4a, Myocd, Extl1, Ramp1, Wap, Tsga8, Mocs3, Atp4a, Masp2, Tslp, Tnfaip6, Trpc3, Ankrd33b, Or9s15, Sycp1, Hspa1l, Hoxd13, 6330407A03Rik, Mamdc2, Dok7, Atcay,
Nlrp4c, Ifitm6, Phlpp1, Arhgef19, Tnni1, Zfp59, Pinlyp, Zfp467, Ubp1, P2ry12, Ano4, Gem, Tifa, Kremen1, Ptprz1, Tspan6, Rplp1, Hoxa13, Il1r2, Or5t7, Gan, Chrm5, Or4c116, Dram1, Tchhl1,
Tmod1, Rmdn2, Cldn34b2, Cyp2b9, Vmn1r211, D230038C21, Syt12, Ms4a7, Or2a5, Efhd1, Orm3, Ttll11, Abca9, Cnga2, Pcdhb6, Ankrd50, Lcn8, Cdh8, Scara5, Mctp1, Aqp7, Or10ak16, Cdx1, Cyp4f18, Or1e21,
5330431K02Rik, Abcd2, Slc29a3, 1700022A21Rik, Avpr1a, Tmprss11d, Klk1b3, Ptpn3, Slc2a12, Hpgd, Olfml3, Bltp3a, Plcb1, Naip2, Cpne6, Or6z7, H2-M10.5, Frzb, Ikbke, Ildr2, Vipr2, Adcy10, Jph1, Krtap2-4, 2610318N02Rik,
Gspt2, Hoxc13, Ccdc175, Zfp316, Zfp961, Sult5a1, Baalc, Fam53b, Or4k52, Rspo3, Smn1, Slc68a2, Krtap13-20, Layn, Itpripl1, Farp2, Scml4, Ly6h, Pde10a, St8sia6, Gm5134, Mat1a, Ms4a3, Zfhx2os, Or8b1d,
Gsdma, Rims4, Myl1, Lipk, Ssmem1, Cimip1, Snrpg, Nckap5l, Nkx1-2, Cass4, Ptchd3, 8430432A02Rik, Lrrc4, Pf4, Baiap3, Or10ag58, 1700019A02Rik, Bmi1, 4930407I10Rik, Gprc6a, Gpr146, Or2ad1, Rbm4, Stoml3, Hexim1,
Lasp1, D2hgdh, Kcnk4, Nup50l, Mpeg1, Tnfrsf18, Foxp3, Or1n2, Strc, Sox5, Klrc3, Nbeal2, Prl7d1, Selp, Or52w1, Igfbp1, 1700003G18Rik, 4833422M21Rik, Twnk, Krtap15-1, Cyp1a1, Hspb6, Hoxb13, Or4c35, Nt5c1b,
Tnfsf9, Fam13a, Serpinc1, Btg4, Msh5, Nsa2, Serpinb6b, Gltd3, Lhx5, Or4x13, Spata17, Acat1, Apcs, Galnt13, Arhgap15, Cyp4a14, Brinp1, Or9r3, Sec14l3, Pcsk7, Zfp354c, Sycp2, Nmu, Rpe65, Actbl2,
Scube1, Slc29a2, Edn2, 9430018C23Rik, F11, Ssh3, Lacc1, Chrna2, Or5ac25, Antxrl, Fras1, Robo3, Fabp1, Or5m10b, Kcnmb4os1, Slc29a4, F7, C1ql1, Edn3, Runx2, Sdr42e1, Drd4, Sgms2, Klhl40, Adcyap1r1,
Vmn1r56, Dph3, Adipoq, Fat4, Septin3, Ino80b, Adam1a, Plppr2, Pabpc6, Pde6b, Cryga, Or6c213, Bmp10, Or8k27, Cyp2a4, Nr2f6, Or4c58, Spata1, Bmp8a, Nlrp5, Cd72, Loxl4, Mapk14, Pxt1, Elf5,
Or51a43, Chrm3, Glrb, Lin7b, Inpp4b, Or5ac20, C530005A16Rik, Mageb1, Tpk1, 1700012B07Rik, Chrm4, Osr2, Stk32a, Ctss, Fam3b, Scrt1, Csrnp2, 5830405M20Rik, Vmn1r218, Neto2, Sln, Socs6, Or8b50, Adh7, Slc6a13,
Or8k38, Dkk2, Plg, Stab1, 1700120K04Rik, Majin, Col10a1, F5, 2410039M03Rik, Peli3, Fam171a1, Myot, Mcoln2, Wnk4, Zscan29, Or2d4, Smtnl1, Or2av9, Zfp777, Sox10, Havcr1, Prl8a8, Or1j14, Gc, 4930453L07Rik,
Ciapin1, Pax3, Or4c12b, Aspa, Ankmy1, Ifi27l2b, Zfpm2, Slc27a1, Rab34, Trim62, Mpzl3, Tmprss15, Unc79, Csmd1, Fen1, Fxyd7, Chct1, Zfp422, Plppr4, Ppp1r18os, Kcnh1, Mycn, Hydin, Ror1, Nup98,
Kcnn3, Tmem91, 9430034F23Rik, Gnb3, Tssk5, Phyhipl, Uvrag, Hoxb6, Icos, Dnah17, Ahsa2, Cngb1, Synpr, Cyp27b1, Dyrk1a, Ceacam5, Ppp2r3a, Usp26, Irf5, Acot3, B3gnt3, Zfp810, Galnt15, Ctrc, Slc25a34,
Magix, 1810010H24Rik, Cybb, Npy2r, Pilrb1, Rab39b, Shank3, Fcer1g, Alox8, Ranbp3, Smim10l1, Cd200r3, 8030450B20Rik, Tbx20, Magea13, Coro6, Atoh1, Onecut2, Adcy4, Sp140l2, Bhlhe41, Upk2, Hoxa10, Abhd15, Foxf1,
Tpst1, Ccbe1, Tub, 1500004A13Rik, Drc7, Sema4b, Arhgef37, Cd247, Kat14, 4930563E22Rik, Apol7c, Adam10, Kdr, Heyl, Ficd, Cbfa2t3, Krtap5-2, Abcb5, Fgf14, Clec2l, Zfp628, Defb41, Agr3, Or1e31, Sla,
Abcg5, Cep295nl, Zfp862-ps, Sash3, Tcl1b2, Pllp, Sofu1, Or1b1, Or8k25, Trib2, Cox6a2, Tmem190, Cldn18, Chrng, Spink12, 1700034E13Rik, Shc4, Siglece, Fxyd1, Ncf4, Lat2, Defb13, Mc4r, Crygd, Or8j3,
S100b, Sh3bp2, Xkr5, Tnxb, 8030498B09Rik, Or6c74, Cd300c2, Trim29, Fancd2os, Gkn3, Sncb, Cgas, Htr1d, St3gal6, Mrgpra3, Cacna2d3, Trgv2, Muc1, Erc2, 1110065P20Rik, Tmod4, Ldhc, Ttll7, Sall3, Slc22a4,
Icam2, Spindoc, Per3, Ssxb1, Xlr3c, Disp3, Cdh10, Cacnb2, Or2y1g, Sorcs2, Kng1, Aanat, Vmn1r41, Tmem150a, Tmem86b, 1700008P02Rik, Psg19, Elk4, Chst4, Cd4, Dcx, Vash1, Fn3krp, Rbfox1, Ankrd33,
Cbl, Terb2, Zfp324, Or7d9, Mss51, Mrc1, Taf4b, Abhd14b, Creg2, Pou2f3, C1qtnf3, Nr1i3, Or52h2, 9430099H24Rik, Asic2, Ifit1bl1, Ccrl2, Amy1, Macf1, Nlrp14, Arhgap33, Grik1, Lmx1b, Klf17, Card11,
Apol10b, Or4p18, Zc3h3, Slc36a1, Mertk, Sycp1-ps1, Or4a2, 4930402K13Rik, Chst2, 1810024B03Rik, Adgrg3, Amh, Fancf, Npb, Gpr137c, Rnf32, Cib3, BB085087, Lcp2, Lta, Esam, Emc7, Ern2, Mzb1, Ceacam19,
Nol7, Ott, Il4, Ptprt, Chrna10, Dhdh, Snora69, Prima1, 2310001K24Rik, Ntrk1, 3110049I03Rik, Spata18, Amy2a5, Gdpd2, Cfap184, Magee1, 1810062G17Rik, Ms4a1, Sva, Slc19a1, Kcnu1, Fv1, Krtap13-22, 1700001F09Rik, Hoxa5,
Mhrt, Bag5, Plscr2, Spata2l, Kcnj8, Fcer1a, Or2b28, Dmkn, Slc6a12, Pirb, Bmp2, Csta1, Rhoh, Ash1l, Dok5, Mir9-3hg, Gprin1, Zfp189, Maml2, Psmb3, 4933427E11Rik, Dnai3, Scg2, Sema4g, Awat2,
Rara, Or51ah3, Or5b104, Ssh2, Ttll13, 5730453C05Rik, Tgfbr3, Idi2, Tmprss4, Ncf2, D730050B12Rik, Serpina1f, Pax1, Klhl11, Clec4d, Or4c11, Or51e1, Prop1, Cyp46a1, 1810009N02Rik, Ccnk, Fam24a, Dsg3, Krtap3-3, Krt15,
Or4f14b, Plekhs1, Clcnkb, Gp2, Acsm5, Gimap1, Tek, Lbp, H2az1, Apoa5, Trdn, Ackr5, Or9m1b, Fstl5, Ptpn22, Gp5, Myh1, Fcgr1, 9530059O14Rik, Cyp2b19, Spata31g1, Prkch, Fbxo16, Trim3, Pla2g2e,
Inhbe, Matcap2, Hipk1, Kcnq4, Asb16, Slc9a2, 4930583I09Rik, Or4c122, Nkpd1, Aif1, Pik3cg, Abca5, Gm20758, F13a1, Mmp12, Cplx1, Apoc2, Hbb-y, Or8i2, Nts, Cdk5r1, Upk1a, Or2at1, Pnma8a, Aldh8a1,
Cebpa, Prss39, Luc7l3, Or4s2b, Mid2, Cd53, Defa31, Angptl8, Nherf4, Ear10, Slfn2, 4631423B10Rik, Ftmt, Mcpt2, Foxl2, 2810428J06Rik, Gm16499, Ptpro, Ednrb, Serpinb9e, A130022F02Rik, Ceacam20, Or1n1, Ccl20, 2810474C18Rik,
Dbh, Shbg, Kcnj9, Fscn2, Lrrc28, Zfp696, Kcnv1, Lyzl4, Prss29, Syt1, Cers2, Itgax, Slc15a2, Akr1c12, Nlrp4e, Kctd16, 1700048O20Rik, Zfp54, Qng1, Oscar, Adra1a, Prg4, Chst11, Abi3bp, Ankrd48,
Fcrl5, Myrf, Camk4, Zfp800, Or5t16, Ugt3a2, Astl, Slc22a21, Ceacam12, 4931402G19Rik, Siglecg, Or1m1, Rhov, Hrh4, Slfn5, Prss30, Spinkl, Chdh, Cdh5, Atg16l1, Gm17014, Gm9767, Cd93, Chil6, C3ar1,
Fgf2, Scnn1b, Sgcd, Hivep1, Rorc, Klk1b24, Cd80, Hoxb5, A730008H23Rik, Msr1, Hdac11, Pgrmc2, 1700012A03Rik, Cytip, Fabp9, Or12d14-ps1, Slc22a6, 4930503E14Rik, Zfp235, Slc25a29, Sgcg, Hapln4, Or7c70, Gsg1l, Jagn1,
1700129C05Rik, Shisa3, Tlr5, Gmip, Arhgap25, Gpr171, 4930562F07Rik, Lrp6, Tmem35a, Serpina10, Fyn, Rfx4, Fyb1, Cdc23, Hhatl, Scel, Nek5, Slc25a18, Reg3g, Psg27, Stfa3, Vmn1r237, Amigo3, Pfpl, Fibin,
Clec7a, Nrip2, Gabrg3, Slc2a6, Dnah9, Gdf7, Serpina3k, Dnaaf11, Or56b1, Kcnj16, Dynlrb2, Pcf11, Paqr8, Kirrel3, Pwp1, Slco1c1, Crispld2, D17H6S53E, Hoxa2, Gramd1c, Rftn2, Ttbk1, Enam, Ly86, Spta1,
Vmn1r53, Or8d23, Mycs, Celsr2, Ifi44l, Pth, Nrk, Lhx9, Vmn1r78, Slco1a4, Klhl6, Svs6, 1700013G24Rik, 1700121L16Rik, Grm2, Or4f57, Slc24a3, Kctd5, Prkg1, Acr, Fadd, C4bp-ps1, Or52r1c, Ankrd10, C2cd2l,
Lrrc18, Prb1b, Mlst8, Syt8, Gpr20, Sh3rf2, Fap, Gamt, Dnaaf19, Foxk1, Trim10, Gpld1, Serpina12, Or5v1b, Siglec1, Foxb1, Ctf1, Sult3a1, Asb14, Slc28a2, Prss42, Defb22, Lepr, Hdgfl1, Sp8,
Tac2, Cga, Sufu, Kcnh5, Slc12a3, 4930429B21Rik, 9530002B09Rik, Mrps2, Flna, Sox9, Fgf6, Sobp, Foxi2, Lratd1, 4933439C10Rik, Prph2, Zfp451, Asprv1, Il36a, Clstn2, Snhg14, Btbd16, Vmn1r235, 1700049E17Rik1, Stxbp5,
Eya2, Mnx1, Acan, Kcnk7, Mcf2, Hmga2-ps1, 1700019M22Rik, Or1j17, Gbp8, Tle2, Ccl6, Fgf15, Toe1, Sprr1b, Retn, Ccdc7b, Gng8, Ncmap, Frmpd3, Ambn, Ercc6, Lamtor1, Smarcc2, Pcp4, Zp3r,
Shpk, Ap4s1, Artn, Vmn1r67, Cyria, Gata3os, Krtap1-5, Or4c123, Pcdhb17, Clic3, Gfra2, Gpc6, Lao1, Gpr183, Egr4, Ppfia2, Itgb2l, Apob, Tnnt3, 2300002M23Rik, Clca3a2, Ctnnd2, Retnla, Slc45a1, Hoxb1,
Itga10, Gm20747, Lipn, Bmp5, Ngf, Lipe, Cd36, Zfyve28, Bpi, Itprid1, Yipf7, Gdap1, Pax2, Tril, Atp2b2, 4930550C14Rik, Akap17b, Or12d13, Zfp36l2, Ism1, Pafah2, Fbxl15, 2010308F09Rik, Gt(ROSA)26Sor, Ulbp1,
Disc1, Dcun1d3, Scgb2b20, Dach2, Adamtsl2, Tff1, Spint4, Hivep2, Fcrl1, Fhl3, Or51a8, Tm4sf4, Rab38, Dcc, Ankrd23, Dhrsx, Vmn1r201, Sh2d2a, Lgals4, Treml1, Phxr1, Nhlh1, Spaca7, Il1a, 2210016H18Rik,
Or9s27, Gm19522, Pyroxd2, D030074K08Rik, Slc23a3, Bhmt, 4930519F16Rik, Rgs1, Gm9914, 4933440N22Rik, 1700088E04Rik, Or4f6, Rab43, Iqcf5, Cdkl1, Tspyl5, Dnah10, Or6c211, Slc37a2, Faf2, Or2aa1, Prss21, Fut1, S100a8, Slc25a45,
Plek, Tha1, Phf20l1, D630045J12Rik, Dnah7b, Or1j18, Vmn2r89, Eda, Adam11, Ntsr2, Art2b, Zfp3, Cd177, Grid1, Aoc3, Cep128, Bfsp2, Gm11346, Col11a2, Cyp2f2, Lbx2, Adh1, Or4a15, Tyrobp, Serpina4-ps1,
Hyal3, BC022960, Mir100hg, Cxcr6, Zscan10, Ntn3, Slc36a4, Slc24a4, Cacna1d, Ube2d-ps, AW552889, Tex36, Slc39a9, Sumo2, Jhy, Hbb-b1, Bace2, Mfap5, Pcdhga7, 5930427J20Rik, Nrxn1, Ceacam18, Onecut1, Or8g2b, Mical2,
Spmip10, Dpep1, Col9a1, Pou3f2, Tulp1, Cd300lf, Or13c7, Gm3474, 6530406A20Rik, Or13p5, Ltb4r1, Rarres2, E130119H09Rik, Rfng, Klra16, Rp1, Or1j21, Mtarc1, Tfap2b, Vps37b, Rbm12b1, Pspn, A130042O14Rik, Ascl1, Hp,
Or4c3, Cldn14, Tsku, 9130004C02Rik, Alox12e, Rflnb, Nipal2, Shc3, Astn2, Gm6644, Gjb1, Prr30, Or4c3d, Cst9, Dusp21, Ap5z1, 1600020E01Rik, Tigd5, Hmgn2, Pax7, Or13a26, Ptger2, Actl11, Tex35, Txnl4b,
Pdc, Perm1, Vnn1, Spmap1, Hoxd3, Doc2b, Hao1, Rbm15, 1600027J07Rik, Gpr141b, Tbx18, Agap2, Ccl4, Klb, Pon2, A730056A06Rik, Mmp21, Tox, Ptprh, 6430548M08Rik, Kif12, Armcx6, Cyp2b13, Dlx5, Or10j3,
Or8g24, Oas3, Nr1d1, Akt1, Epsti1, Imp4, Ch25h, Cmklr2, Rnf41, Cbln3, Hoxc8, Miga2, 9530039L23Rik, Cyp4a12b, Or4n4, Lcp1, Fgl2, Gm4013, C630043F03Rik, Or10d5, Bdkrb2, 1700021J08Rik, Adam6b, Mbd3l1, Ptprq,
Apbb1ip, Trem2, 4930535I16Rik, 9230116L04Rik, H1f6, Prpf3, Mir124-2hg, Myo15a, 5430439C14Rik, Rcvrn, Marco, Or2b4, Hoxb8, Or52k2, Or7g21, Or6c88, 5730575I04Rik, Kdm5d, 1700020A23Rik, Tnnt2, Dvl3, 2310079G19Rik, Or2ag20, 1700010B13Rik, Prkcq,
Pde11a, Gm5111, Cabp5, Arid5a, Zfp780b, Or5b102, Lpxn, Kcnd1, Mir124a-1hg, Zfy1, Lipc, Or52u1, Grap, 5530401A14Rik, Vsir, Opn1mw, Ovch2, Armc7, Omd, Chst5, Nipal4, Mllt1, Npm2, Fcgr3, Tex19.1,
9330184L24Rik, Dusp15, Ankrd52, 9330159N22Rik, Isx, Cdh20, Mrtfb, Hhip, Adhfe1, Ms4a8a, Alyreffm1, Krt27, Mug2, Krt82, Ebf2, Pcdhb14, Prl7c1, Or9g4b, Septin14, Or4d10c, Allc, Scd3, Ephx4, Naip1, Fundc2b,
5430440P10Rik, Or2r2, Zfp386, Slc2a10, 1700018B24Rik, Zfp458, Il9, Crebrf, Scgb3a2, 2900006A17Rik, Usp17la, Ovgp1, Rab37, 1810027L02Rik, Epha3, Or13p3, Akp3, Dlg2, Ca5a, Foxf2, Samd9l, Pcdhb5, Il16, Ldhal6b, 4930452L12Rik,
Actr1b, Abtb3, Pigb, Foxe3, Or2ag15, Or5d36, Sla2, Arrdc5, Ywhag, Saa3, Gkn1, Mir99ahg, Fbxo42, Acvr2a, Cyp2b23, Gm5577, Gsdma2, Zfp715, Sytl4, Ugt2b37, Itih3, Atf7, Igfn1, Cacnb4, Ar,
Fbxl21, Alg2, Myoz1, Defb6, Cdh16, Krt23, Or1j12, Sstr1, Bysl, Myh11, Npsr1, Hoxa6, E330013P04Rik, Wdr95, Dsc1, Sdsl, Ly6d, Rgs5, Lix1, Cfap91, Anxa9, Hoxc10, Hrh3, Wfikkn1, Hnmt,
Glipr1l1, Hormad1, Tdo2, Hoxd9, Dcaf10, 1700024J04Rik, Dcbld2, Otof, Duox1, Slc4a9, Rab5b, 4930401C15Rik, Irf2, Ythdf3, Lhfpl5, Or6b3, Clec4a2, Psg23, Dennd5b, Il20ra, Tgm5, Sall2, 2210409D07Rik, Adcy2, C5ar1,
Adgre1, Or5b117, Slc14a1, Prodh2, Rapsn, Or1f12, Ppargc1a, Trpm6, Tspyl2, Bcl2a1b, Hcls1, 4930447A16Rik, Klre1, Pex5, Gabpb2, Hand1, Kir3dl2, Sytl2, Mcub, Ang4, Lrrc51, Defb11, Klra12, Meox2, Ankrd6,
Tespa1, Traf4, Phex, Prmt3, Cryaa, Zscan30, 4833414E09Rik, A230072E10Rik, 9630010G10Rik, 4930595L18Rik, Rtn4rl2, Nkg7, Atp8a2, Oprk1, Or4c107, Syne3, Zfp358, Lum, Sun5, Cd3g, Ano1, Insc, Cpb2, Vmn1r21, Hoxd1,
Plac1, Prr27, 9130002K18Rik, Creb5, Cpa6, Clvs2, Plekha6, Klhl1, Gm16485, Bcl11a, Cdh6, Isl2, Iglc3, H2bc21, Zfp446, 4930408K08Rik, Spatc1l, Gbp9, Or5p1, 1700061I17Rik, Hoxd4, Ccl24, Fa2h, Zfp788, Lrmda,
Drd3, Myo5c, Zfp783, Acot11, Or1e17, Dtymk, Clec1b, Myo15b, Dgkg, A330106F07Rik, Vmn1r85, Itpa, Or2ah1, Ttc19, Macc1, Abcc3, Mlana, Adh6a, 9630003H22Rik, Mast4, 4933402J07Rik, Adcy8, Or3a1b

Genes that go down (197):
Bbip1, Serpina3m, Mtrfr, Smc4, Ankrd26, Padi4, Dus4l, Slc13a4, Epn2, Nt5c3, Plk4, Tsc22d4, Chmp4c, Hnrnpa0, Ifnlr1, Kdm7a, Acsl1, H1f3, Ccdc138, Klhl24, Nlrx1, Ptprj, Tmem87b, Trmt13, Mtif2,
H2-T13, Tmem11, Rbm26, Zfp449, Adgrg1, Pde9a, Wnk1, Zdhhc21, Tnfrsf10b, B230219D22Rik, Crbn, Snx27, Rsf1, Tmed9, Snrnp35, Trim67, Sgo2a, Pfdn1, Acap1, Notch1, Sort1, Efr3a, Mras, Dhx58, Syap1,
Ppargc1b, Mospd2, Unc5b, Eif4e3, Niban1, Tep1, Dmac2l, B3gnt5, Mki67, Klf3, Mmgt2, Lysmd2, Kmt5a, Simc1, Ndufb4, Ccdc14, Susd4, Swi5, Agtpbp1, Spryd7, Irgm2, Tead4, Cdk5rap3, Slc33a2, Dnajc21,
Cplane1, Hltf, Rnf168, Marcks, Skap2, Nelfb, Ly75, Oxct1, Zfp595, Nfatc4, Dzip3, Man2a1, 1700030K09Rik, Mrps5, Notch4, Rgs10, H1f4, Cd79b, Atp10d, BC023202, Cyfip2, Prph, Tnks2, Dbt, Yes1,
Echs1, Smarca5-ps, Polr1has, Atf7ip2, Ccpg1, Oas1c, Snx30, Bdp1, Kif20b, Rfc1, Brme1, Alg8, Abhd14a, Gbp2, Strbp, Crebl2, Foxj1, Ubn1, Idi1, Catsper2, Camta1, Fmr1, Tmem70, Gmnn, Kif26a,
Inpp5a, Cald1, Malat1, Vapb, Ndufs4, Ccni, Cep55, Loxl2, Vrk2, Mtres1, Aars2, Mtf2, Rnf25, Snhg7, Herc1, C1ra, Baz2b, Stat2, Tmx4, Hsp90b1, Nek1, Arhgap10, Mcm8, Pals1, Itga9,
Unc45b, Cbr4, Tex21, Nek7, Nedd1, Cfap126, Asap2, Ccdc18, Hip1r, Marc2, Glg1, 9430079G20Rik, Pdpk1, Utrn, Rmnd5a, Ep400, Zfp664, Rexo1, Mtcp1, Rn18s, Dclre1c, Elavl3, Zmynd19, Fhip1b, Hopx,
Dnajc28, Msantd4, Pnpo, Spaca9, Phyh, Scaper, Trmt9b, Dusp22, Rnf128, Parp14, Pfkp, Ice2, Fgd2, Helb, Mapt, Psmb10, Hmg20a, Suz12, Ppme1, Pkp4, Zc3hav1l, Samtor
